Organism: Homo sapiens
Source: Harmonizome dataset CM4AI KOLF21J CRISPRi Gene Perturbation Atlas
Set type: gene perturbation
Association: gene-gene perturbation associations by differential expression of gene A following perturbation of gene B
Measurement: gene expression by RNA-seq

Increased expression (284):
LAMA4 MBLAC2 EFCAB5 DACH1 OAF NFIC USP35 NANOGP8 MYH3 FLNC DCLK3 PEBP4 SLC29A4 BTK VMAC ZNF497 CTSK OR1F1 ZNF155 HLA-DRB1 CYP1B1 ZNF419 JHY INHBC IZUMO1
AKAP14 LRRC8E BTN1A1 TNFRSF13B ACOT1 UPK3A IL15RA SBK2 MAMSTR WDR87 ADAMTS9 PIGO EQTN AKAP3 LTC4S ABCC2 SLC5A9 CFAP74 CFAP70 FAM167B CABP4 NCMAP ADH1B SPNS2 CIITA
PAPPA2 FSD2 PNCK HCRTR2 TRIM77 SLC9C2 SLC25A20 PCDH9 TMEM79 FNDC7 TFPI2 TMEM240 ATXN7L2 CPT1B HGF TMEM151A HYAL3 MYBPC1 OSR2 GSKIP OR2AG1 CORT SYCP3 TJP3 SPATA31G1
EEF1AKMT3 SMIM38 CRYZL2P-SEC16B SMIM36 RETREG1 RIPOR1 MCHR1 CLDN19 SPI1 DUSP9 TBC1D3L APOBEC3A AJM1 METTL27 TAFA3 CIMAP2 SMIM47 EXOC1L ANKRD42-DT SPMIP8 NPIPA6 H3C13 RHEX CFAP299 CCNP
CFAP141 IRAG1 RPS6 PROC PROZ CALCA COL6A3 KCNG2 PRADC1 PRRG4 TSGA10IP ZBTB16 IRF8 IRF2 PCDHB12 PTPRQ GGT1 GGACT OR2A14 TLR8 TREX2 XKRX SPATA25 ZNF688 C3
MTMR11 UTS2 CCR9 PRR4 PIWIL2 C1QTNF1 SEMA3G POMC GLIS1 BOLL F10 DKKL1 NLRC3 SLFNL1 HCRT ZDHHC11B ETNPPL TSLP CXCR2 CYSLTR1 KLF2 CAMK2A SYPL2 EFHC2 HSF5
TMEM150B ALDH1L1 NBPF8 AURKC TTBK1 SSUH2 NPIPB15 TMEM102 EBF4 GAL3ST2 ABCG8 IGFALS FAM177B NT5C1B CTSO SDR42E2 ADGRD1 HAND2 SLC22A31 ADAM11 BOC MAP1A PLA2G6 ZNF831 EVI2B
TSPYL6 LRRC3 CBX7 ALDH3B2 SNX31 FIBIN PCDHGA1 GEM PNPO PPP1R14C MESP1 LSMEM1 SMIM17 ZNF750 CHST1 MNX1 NKD2 ADRA1D NMUR2 ANXA2R NRXN3 CLCN3 ALLC AGBL4 ANKRD7
FGF9 PRSS27 VENTX ZNF641 IRX1 AOC1 ZNF404 KCNK13 BTBD17 NRG4 PPP1R3G GALR2 SNTN SNAI2 IFI16 AK3 CRIP1 RASGRF1 ANKRD31 PTGDR OR13A1 ZNF319 USP17L2 PVALB RNF222
PLK5 TOMM40L NOS3 CRYGS CYP2J2 SMC1B MLXIP EPHA8 SFXN5 ERVMER34-1 ZBED4 SIX5 FOXN3 TRABD ZNF354A GRB7 RAB19 DCK ARHGEF39 NIBAN1 TMEM87A WRAP73 DLGAP5 SLC35D2 TOP2A
FOXRED2 ARSD OPLAH PAQR9 NDST3 NIPAL3 METTL4 LRRC47 PHGDH BKGD ZIC3 SARS1 NOB1 RPS20 RPL21 GTF2F1 TVP23C ALKBH2 CDCA5 TMEM9 SLC35F4 ETS2 LDHB WDR36 GEMIN5
TOMM34 RPS19BP1 HSD17B14 CHFR AKTIP RETREG3 FOXD3 ATF5 GOLGA6L9

Decreased expression (114):
VMA12, MET, SERTAD4, CAPN5, ZSCAN1, LGALS1, DNAJB5, SIDT2, SPOCD1, RRAS, PKD1L1, TCL1A, AGMAT, ITGB1BP1, BSN, RGPD8, C16orf86, SHF, BMP4, ITGB1BP2, FAM156A, A4GALT, SPSB1, ACOT6, TMEM121B,
PLPP7, CATSPERE, FHIP2B, PDE4C, NEURL1, ARMC5, ABCA9, PNPLA7, ST3GAL1, KTI12, C1QL1, COG8, SYK, C1orf167, PRR19, B4GAT1-DT, FOXO4, MOK, LLGL1, CHRM2, GABRB1, ERICH5, HGH1, JAK2, CEP170B,
JAKMIP2, DNAJB9, PADI2, HLA-F, CCDC88B, BCORL1, ITGA1, WDCP, DCP2, ECM2, MTSS1, TTC13, PEA15, CHODL, TRPT1, MKNK1, PIM3, INPPL1, B3GALT6, PLEKHA1, SMG8, ADNP, IFT122, ZNF701, FAM53C,
NDUFS7, EIF3L, TADA2A, H1-2, TARS3, DUS3L, TMEM201, SLC39A10, KDELR2, VWA8, NASP, ZNF227, GASK1A, MYL12A, RNF2, RBM6, ALDH5A1, ABCF3, FAM89B, SPMIP5, ZNF853, NAT9, TIPE3, ZNF619, DPPA5,
SP8, SLC13A4, C15orf40, PROM1, NDUFC1, ANOS1, AKAP13, GTSE1, JAZF1, TSPYL1, GPR137C, CHEK1, PSMB7, COX8A

Gene list: ATP5PB
ATP synthase peripheral stalk-membrane subunit b (NCBI Entrez Gene Database, 515)
